# CPC007 VCAP 6H-ncgc00182110-02-10.0

Organism: Homo sapiens
Source: Enrichr library LINCS L1000 Chem Pert
Set type: genes differentially expressed after treatment with a drug or compound
Resource: https://clue.io/

Up-regulated or higher (16):
- BICD2 (BICD cargo adaptor 2)
- BIRC5 (baculoviral IAP repeat containing 5)
- BRD3OS (BRD3 opposite strand)
- CAD (carbamoyl-phosphate synthetase 2, aspartate transcarbamylase, and dihydroorotase)
- DMWD (DM1 locus, WD repeat containing)
- DTX2 (deltex E3 ubiquitin ligase 2)
- GM2A (ganglioside GM2 activator)
- KCNK5 (potassium two pore domain channel subfamily K member 5)
- KRT5 (keratin 5)
- NENF (neudesin neurotrophic factor)
- NPM1 (nucleophosmin 1)
- NPM3 (nucleophosmin/nucleoplasmin 3)
- OGT (O-linked N-acetylglucosamine (GlcNAc) transferase)
- OR10J1 (olfactory receptor family 10 subfamily J member 1)
- PRDM16 (PR/SET domain 16)
- ZNF10 (zinc finger protein 10)

Down-regulated or lower (19):
- ACTB (actin beta)
- ACTL8 (actin like 8)
- ADAM28 (ADAM metallopeptidase domain 28)
- AMZ2 (archaelysin family metallopeptidase 2)
- ATP2A3 (ATPase sarcoplasmic/endoplasmic reticulum Ca2+ transporting 3)
- BCAT1 (branched chain amino acid transaminase 1)
- C2 (complement C2)
- CALHM2 (calcium homeostasis modulator family member 2)
- CPNE1 (copine 1)
- DSG2 (desmoglein 2)
- ESR1 (estrogen receptor 1)
- FN1 (fibronectin 1)
- FOXD2 (forkhead box D2)
- GYPA (glycophorin A (MNS blood group))
- HADHB (hydroxyacyl-CoA dehydrogenase trifunctional multienzyme complex subunit beta)
- PAK4 (p21 (RAC1) activated kinase 4)
- PIGB (phosphatidylinositol glycan anchor biosynthesis class B)
- PLCB3 (phospholipase C beta 3)
- PLS1 (plastin 1)
